# BRD-K07460436

Organism: Homo sapiens
Source: Harmonizome dataset LINCS L1000 CMAP Chemical Perturbation Consensus Signatures
Set type: small molecule perturbation
Association: gene-small molecule associations by differential expression of gene following small molecule perturbation
Measurement: gene expression by L1000 assay

Increased expression (253):
INS, PNLIP, EIF4G3, DSC2, ZNF423, NAP1L3, RAI2, RPS10, SYT11, SMIM7, TRPV2, WT1, KIF3A, CPA1, LGR4, TNFAIP6, HOXC6, RPP38, CCN4, SPON1, PPP2R2B, WASF3, STMN2, CELA2B, SPP1,
LRRC32, DFFB, CTRB2, TCEAL4, AFG2B, CELA2A, CDK5R2, LMCD1, PCDHA2, DCUN1D2, RUNDC3A, CORT, ASAP2, PRRC1, NPY, IRF4, PRSS1, HOXC4, ARID3A, PWWP3A, WASL, PNLIPRP1, POLR3B, FABP2, MEOX1,
USP8, TSLIG3A, NR1D2, CELF2, JUN, VCAN, EGFL6, CDH22, PITRM1, GNB5, KANSL1L, ADA, ABRAXAS2, KLF13, SCGN, GOLPH3L, DOK5, CTRL, CPSF4, LRRC40, ING1, C21orf91, LRP6, MARCHF3, ERC1,
TMF1, CLCN1, WIPF2, HEXIM1, KMT5B, OSBP, KCNE4, SLC9A6, PRUNE2, MFAP5, KLK3, MFAP1, ZNF430, USP16, ZNF124, CLINT1, FBXL12, PLAG1, PTPRN, ZNF16, CCDC28B, MAP1LC3C, CELA3B, NNAT, ARID4A,
NADSYN1, ASRGL1, ARHGEF18, ENOX1, DNAJC6, CRNKL1, NFAT5, RYBP, PIK3R4, PPY, TBC1D4, FRMD4B, STK38L, SPIN1, CTRC, NUP133, RSAD2, TNFSF9, SHOC2, SERPING1, AMACR, AGTPBP1, IAPP, PTPRN2, CDKN2D,
PPIA, DYRK2, GFPT1, ECSIT, FBXO42, CCNA1, HOXD3, OTUD3, CUZD1, ADAMTS5, AKAP4, SLC44A4, AOC3, ACAA1, ABCA11P, TRPM4, BRINP2, AIFM1, PIAS4, VPREB1, SEPTIN6, JCAD, SORL1, PHTF1, SYCP1,
TDRD7, SST, RDH11, CLDN10, SIGLEC15, APC, GAS1, CCND1, LIN37, APC2, F11R, DNAJC16, FAM171A1, SREK1IP1, OSGIN1, CLIP3, CASC3, ASPN, NDUFAF1, KCNJ14, MYT1L, TENM4, DENND5A, PDS5B, MAP9,
PRMT2IP, COPB2, PAK3, DOK4, CREB3L1, DYNC2LI1, CTR9, ARID3B, RNLS, AUNIP, KAT6B, SCGB2A1, FLRT2, MBOAT2, MANF, MAP2, MAPK9, P2RX1, KIAA0586, JADE3, SERINC5, GUCY1B1, ST6GAL1, ZNF506, RPS18,
LPAR3, TNRC6B, AURKC, MAST3, PDIA5, SRPK2, APPBP2, PCDH17, DEFB1, SLC35D1, ARG2, DUSP26, DNAH7, ZBTB39, BAHCC1, MFAP3, GAREM1, RAD9A, RADX, KCND2, RPH3A, VPS8, PLA2G1B, ADGRL2, NPR1,
KIF1B, UGT2A3, HSF2, RIMBP2, PRKD2, ELAVL3, CAMLG, GCG, STRN3, RAP2A, CUL2, BPTF, SYNE3, KCNAB2, ADIRF, SLC27A3, RTP4, ICAM2, SEL1L, UNC13A, LSM7, SLC38A1, SMIM8, CSNK1G3, EGLN2,
MED1, MEIS1, BAZ2A

Decreased expression (290):
PTMA, RPS6KA6, HTR1D, PCDHB1, GGA2, ADAT1, GNG13, SCCPDH, FOXN1, KRTAP2-4, NPTX1, PPCS, PLP2, IL17RC, HYI, PXMP4, C6orf15, DCHS2, B3GALT1, TECTA, RDH16, ZNF550, JPH2, CROCCP3, POLR1E,
GRID2, TCIRG1, GPR37, ABCC3, COL9A3, FGF2, TRIM45, CD302, ZNF638, TFPI2, MID2, GPR31, KSR1, CD59, ZNF391, NFE2L3, PRDM13, DGKQ, GABRB2, GRIA1, CRHR2, CACNA1F, CD1A, TYRP1, RBMX,
PRR14L, LCAT, CTNNA3, PHKA1, DCT, GRPR, CAV2, ADAM11, FOXE3, FOXD1, BDNF, RANBP17, DLX4, MSRA, SMO, KCNJ10, GJB4, ATXN3L, FCGBP, ERVMER34-1, PLEK2, KRT33B, CDK16, STX4, ACO1,
DIO2, VPS53, PRAMEF11, ACE, YIPF2, ITGA10, CRYGA, TBC1D22A, HSD3B1, RTL8A, GLRA1, HCRTR1, CHRM2, JHY, MYBL1, HSF4, HERC2P3, FMO4, KRT32, METTL16, LUZP4, SLC29A1, TNNI3K, APOL5, POU2F3,
RRP7A, BPY2, ETNK2, DNMT1, BAIAP2, CCT5, TJAP1, ADGRA3, FLVCR2, RUSF1, IRX4, DAPK2, GUCY1B2, CADM3-AS1, PFKFB4, CCL23, LOXL2, ANP32E, HNRNPD, TKFC, PAFAH2, SUSD5, RBMS2, CNTLN, STRA6,
CST6, GPRC5A, CNTN5, TRIM3, HTR1A, ITM2B, PODNL1, ETFA, MTHFR, SLC25A6, SPMAP2, BCKDK, HTR1B, FPR3, FZD9, CA9, PPIEL, MKS1, ZNF76, BMP4, ME1, ADGRG6, ABCA4, SCNN1B, EN2,
PPT1, ALDH3A1, TBX5, CNTN2, SDHC, ANKRD40, GPLD1, FGF5, FN3KRP, DKK4, LMF2, EPB41L4A, SHMT1, GRAMD1B, CNMD, PTPA, RPL12, KCNJ9, IGFBP3, FAM13A, SLC47A1, CYP2U1, GGTLC1, NPBWR2, LENEP,
CCR3, MRPS18B, MST1R, TSPAN32, KCNK7, PLA2G4A, GPRC5B, KLF3, NMU, ZNF440, SLC5A6, NME1, GPAA1, KRT81, CYP3A43, NONO, FXYD5, PDK4, DIPK2B, TRMU, NPFFR1, LDOC1, SLC25A42, LY6G6C, FAM76A,
SDCBP, ARSA, CSNK1D, MBTPS2, CACNG2, GJC1, GABRA4, HLA-F-AS1, GANAB, TNPO1, ACTR3, FOXF2, PGAP6, NEUROD4, SCARB2, ACD, BZW1, APOE, CLN6, PLEKHA2, FZD8, MAP3K10, MTARC2, ASPHD1, MCPH1,
SERHL2, SLC13A2, TRADD, AP1M2, GNAT3, SSTR1, RORC, SLC14A2, CHMP3, IL36R, NXPH3, COQ4, NFIB, LYPLA2, KCNV2, IFNA7, TMEM223, PDC, STK25, AGRP, USP10, CEP112, CD44, TAGLN2, PYGO1,
NEUROG2, TFDP3, CIAO1, EML3, SLC1A7, BAZ1A, GPR15, SNF8, SLC2A4RG, TCN2, CRYBA1, LIF, CIDEA, RGS17, HEMK2, TRIP13, RHOD, MCM6, RNPEP, CAV1, KRTAP1-3, ITPR3, MCRS1, ZNF343, SEC14L3,
GRIN2D, ACSM3, SYNGR4, SEPTIN4, RPL6, KANK2, PPIL2, SPG21, GGT1, DSC1, RPL3L, PTP4A1, CDCP1, SLC25A24, LHX2
